Gene list: CPC020 A375 6H-BRD-K20514654-10.0
Species: Homo sapiens
Database: Enrichr library LINCS L1000 Chem Pert
Set type: genes differentially expressed after treatment with a drug or compound
Resource: https://clue.io/

Up-regulated or higher (27):
TBC1D1 ANXA11 DTNA AGK HAVCR1 ASRGL1 ARID5B CA14 SMNDC1 ATP1A1 CYP4A11 PHKB CTF1 CAPN10 PRCP UBQLN2 CCDC59 GNA15 ARHGAP33 LAP3 BTF3P11 EN1 LGI1 IGFBP1 DHRS7
C11orf71 JPT2

Down-regulated or lower (3):
ARL3, DICER1, DNASE1L1
